CRCGN011_HEPG2_24H:I06
Homo sapiens, Harmonizome dataset Carcinogenome Chemical Perturbation Carcinogenicity Signatures

methapyrilene 0.65 um perturbation at 24 h in HEPG2 (Carcinogenome)

Set type: small molecule perturbation
Association: gene-small molecule perturbation associations by differential expression of gene following small molecule perturbation
Measurement: gene expression by L1000 assay

Increased expression (25):
- NR3C1 (nuclear receptor subfamily 3 group C member 1)
- NR1H2 (nuclear receptor subfamily 1 group H member 2)
- ABCC5 (ATP binding cassette subfamily C member 5)
- HERC6 (HECT and RLD domain containing E3 ubiquitin protein ligase family member 6)
- KCNK1 (potassium two pore domain channel subfamily K member 1)
- SNAP25 (synaptosome associated protein 25)
- KIF5C (kinesin family member 5C)
- MEST (mesoderm specific transcript)
- PFKL (phosphofructokinase, liver type)
- CYCS (cytochrome c, somatic)
- ADO (2-aminoethanethiol dioxygenase)
- ZNF589 (zinc finger protein 589)
- ADAT1 (adenosine deaminase tRNA specific 1)
- DDX10 (DEAD-box helicase 10)
- EPN2 (epsin 2)
- SLC27A3 (solute carrier family 27 member 3)
- KLHL21 (kelch like family member 21)
- LCN2 (lipocalin 2)
- CHN1 (chimerin 1)
- HPRT1 (hypoxanthine phosphoribosyltransferase 1)
- ZBTB35 (zinc finger and BTB domain containing 35)
- MPC2 (mitochondrial pyruvate carrier 2)
- VIM (vimentin)
- SUPV3L1 (Suv3 like RNA helicase)
- BSG (basigin (Ok blood group))

Decreased expression (22):
GDF15 DHRS7 TARBP1 PPP2R3C EIF5 MAPK13 DNAJA3 DNTTIP2 PCNA CEMIP2 CHIC2 AZGP1 LSM5 DDB2 UBE3C MAP3K8 PSG2 RANBP6 TM2D1 EVA1B ZNF318 MED28
